Organism: Homo sapiens
Source: Harmonizome dataset CM4AI KOLF21J CRISPRi Gene Perturbation Atlas
Set type: gene perturbation
Association: gene-gene perturbation associations by differential expression of gene A following perturbation of gene B
Measurement: gene expression by RNA-seq

Increased expression (287):
MYT1L, HEATR9, LACC1, CELA3B, PCDHB4, SERPINE3, CNTNAP4, HYAL3, OPRD1, EPB42, GJB3, RCSD1, KCNJ2, SYCP3, CTRL, SACK1G, TMPRSS11F, HMGCLL1, SLC33A1, CRYAB, ZNF285, ABCC8, CFAP70, CD96, NAPSA,
BTN3A3, FAM167B, USP26, SCG2, CSMD3, ASPA, TNFSF13, TMEM200C, CASP7, PTGS1, LGALS9, SPHK1, AIPL1, CSNK2A3, ITIH6, CLVS2, NMUR1, SLC22A7, GPAT2, ARHGEF25, MRO, MISP, SLC23A3, TRPV4, TSC22D1,
SFTPD, TMEM71, LCN12, MOGAT3, KCNE3, GPD1L, TTLL9, CHL1, MCOLN3, SHE, RAMP1, SMOC1, DRC5, H2AC21, GPAT3, ELAPOR1, SPATS1, ARC, BGN, BNC1, ZNF221, SLC2A4, SLC2A5, RSPH4A, HIP1R,
BST1, H4C1, TENT5C, LY6S-AS1, MAP2K5-DT, TNS1-AS1, CHD9NB, NPIPA6, RAMACL, MYMK, ARMH2, DUSP29, RNF227, FLACC1, NTMT2, TMEM35A, CLEC6A, LTB, GDF9, PRRG2, THPO, FAM43A, SERTAD4, LGALS7B, VIT,
IL15RA, PCDHA7, PCDHA3, ATP13A4, LOC390937, SYCP2, ANGPT4, HPR, KCNG2, MCMDC2, ARHGAP15, PIWIL1, C6orf118, C1QTNF2, CCK, PDE1C, CCDC92, OR2A12, LRIT3, ULBP1, ULBP3, ACTA1, P2RY8, FAM161B, PPP1R14C,
HTR1E, ALDH3B1, GABRR1, CCDC22, DRD2, APBB1IP, P2RY12, LRRN3, SEC14L5, KISS1, GRIN3B, CER1, HTR1A, HKDC1, FAM177B, STAB2, ALAS2, C22orf15, TFAP2E, ERICH5, DNAH12, SLCO2A1, CYP2C18, PRSS3, CTAGE9,
INHA, SLC6A11, SLC45A1, EMILIN3, ZFP92, DMRT2, INCA1, IDI2, HMGB4, LGALS14, KCTD19, NPTXR, N4BP2L1, MAGEL2, OPTC, LAMB2, NPM2, SCUBE3, TPPP3, AMH, FBXL22, MDGA1, RHBDL1, ZC3H11D, SLCO2B1,
ITGA11, ZNF276, SPEF2, MZB1, MAOB, APOBEC2, TH, LRRC24, ALDH1L1, PSTPIP1, ADAM21, FRMPD1, TMEM184A, KCNH4, NR2F1, TRPM2, NOS2, APOL5, POU5F2, DCST1, OTX1, NLRP8, ZNF396, TMPPE, EFEMP2,
TMEM215, ANGPTL4, ZC3HAV1L, PYGM, MSANTD1, CSPG4, BATF2, IL17C, PRSS53, CD177, PTGDS, FEM1A, SVOPL, RERG, SERINC1, ZNG1B, DCAF12, CEBPG, CFAP73, MAP4K1, TMEM70, TWSG1, PPARGC1B, PPP2R3A, MSH4,
SCUBE2, MTMR3, ARRDC3, VEGFC, GRK3, WDR49, ELMO3, PEX11B, NRBP2, VSTM4, H2AC11, DDIT4, PTPRR, SPMIP8, DNM2, KIF26A, FHIP1A, PEX7, VEGFA, TSPAN13, SETDB1, GAB2, GTF2F2, AGO1, GAK,
NECAP1, NOP53, ARHGAP42, ZNF790, SEC24B, OTULINL, RTF2, CBFA2T2, MBNL1, LAS1L, ZNF160, KPNA6, MICU1, UPP1, NLRC5, FBXO42, PRC1, CSTPP1, TMEM171, TRIB2, ZNF154, SKAP1, FAM181B, BCR, ZNF497,
CRIP1, SLC12A1, SLC38A7, LRP2BP, INKA1, TAFA3, SREK1IP1, SPIRE1, MRPL52, RIF1, P2RY14, LONP2

Decreased expression (161):
MAP2K4, S1PR2, TCEANC, MYOCD, TAOK2, ABCC10, HECA, WTIP, CYTL1, ITPKB, DYRK1B, NRM, KIF5A, EBPL, ACTG1, ZNF681, CACFD1, ZNF28, NOTCH2NLC, ZNF514, SDCBP, RNPC3, PRKRA, RNF113A, HMSD,
PKD1L3, ZNF723, VAMP5, ZNF182, UQCRHL, SH3RF3, MID2, LGR5, TP53TG5, ASNS, RPH3A, H2BC17, PKP3, ICOSLG, C5, SNX22, SPDYE3, AKAP5, COL4A4, SPATA2L, LPIN3, ALG1L2, USP2, USP6, NCMAP,
ABCC6, JCAD, FBXW12, CFAP58, SPAG1, VILL, NFATC1, GNB3, ADAM28, AGBL2, RABGGTA, HDAC10, GABRB1, VPS9D1, ZFP69, SLC27A2, TNFRSF25, ZNF641, GNMT, CFAP126, FLT4, DGKA, RASL11B, GDPGP1, CHTF8,
KCNV1, TECTA, TRIB3, RBP5, MYBL1, NNAT, ATP6V1D, PSMD4, PCDH15, CLU, LARP7, PRPF39, MAFG, PELI3, C1orf210, FN3K, UBXN6, GMDS, SUPT4H1, TRIM14, SPATA6, PXDNL, LINC02610, PDGFRL, IRF1,
RAB35, CCDC127, H2AC8, NOTCH2NLA, GPRIN3, DET1, NEXMIF, EEF1A1, STT3B, KIAA0825, AARS1, MTM1, TMEM9B, MED26, IL7, KIF11, PTK2B, RWDD2B, BBIP1, ZDHHC1, ANOS1, APH1A, TGFBRAP1, TRIM5, PPP1CA,
TRAM2, PLSCR3, IDE, CEP290, CADM2, ZNF45, BLACAT1, ARHGAP19, MRPL32, BMS1, ATP2A3, JTB, TTLL3, PPP4C, SETD9, CRYBG2, RTN2, GORAB, ESRRG, PSMB10, H3-3A, ANKRD13A, BAP1, SMARCA5, H2AC16,
P4HA1, COQ3, PSMD9, UBE2C, SLC5A6, WASHC2C, GPR173, LMTK2, ATP5MC3, PMM2, ATP5F1C

Set: DHX29
DEAH (Asp-Glu-Ala-His) box polypeptide 29.  (NCBI Entrez Gene Database, 54505)
